# SDE2

Organism: Homo sapiens
Source: Harmonizome dataset CM4AI KOLF21J CRISPRi Gene Perturbation Atlas
Set type: gene perturbation
Association: gene-gene perturbation associations by differential expression of gene A following perturbation of gene B
Measurement: gene expression by RNA-seq

SDE2 telomere maintenance homolog (S. pombe).  (NCBI Entrez Gene Database, 163859)

Increased expression (300):
TAS2R30, BTLA, TNFSF15, SIRPB1, OR10A2, OR2AG1, CDKN2B, KBTBD6, MTTP, SLC16A6, NEU4, TNFSF10, CC2D2B, GIMAP4, ALPK2, HCRTR1, SLC16A11, ARHGDIG, P2RY8, ATP6V1B1, C7orf78, LOX, HLX, ZNF285, STKLD1,
HTR6, EQTN, MAP3K7CL, SLC46A1, RSPH6A, SPINK6, ARSF, TRIM73, TRPV5, GYS2, TNFSF9, THEMIS, NMUR1, ZNF764, CLCF1, LHX6, LHX1, LEP, CAMK1G, CD180, BTBD18, PODN, GPR78, RPEL1, SPHK1,
CD2BP2, GSG1, TNFRSF9, RDH12, TTLL9, NUDT18, DLL4, LGR5, CRYGN, TAS2R13, TAS2R19, CHD5, CLCN1, TP53TG5, SNAI2, TMEM229B, CIMAP2, AANAT, CXCL13, RHCG, DUSP8, OR2T8, ANO1, PROC, OR1C1,
TMEM40, GC, DOK7, RAB36, FCMR, BST1, LTB4R2, SAPCD1, SPATA31H1, RPS21-DT, TEX46, FNDC11, ERFE, KASH5, CFAP119, SPACA9, VEGFD, ODAD1, ERVW-1, ZNF70, DDC, BGN, SPATC1, REP15, HTR3E,
TLR8, TLR2, KCNAB1, ZNF575, DMBX1, GGACT, CATSPERD, ARHGAP9, SCN10A, LOC107986837, IL31RA, CLIP4, TSGA10IP, ITK, TFEB, GHRHR, TUBA4B, CNTN5, MYO18B, TAS1R1, STARD6, VCX3A, ALG10B, SAA2, SASH3,
TACR2, ATP2B3, S100P, ESR1, ARHGEF38, FOXD1, ENTPD2, CDH18, CDH10, ALDH3B1, HSD17B1, TRIM58, COX6A2, FAM209B, LMOD2, RASGRP3, SERPINA5, ISL1, SLC22A24, ALS2CL, TAF7L, KDM8, CALB2, CLIC5, TCEANC,
EFCAB9, SLCO2A1, CTAGE9, EMX2, SLC7A9, PRM1, WFDC1, OLFML1, IL20RB, LAIR1, SLC47A1, KLK13, KLK6, CHRNA6, KLHL18, TYR, FAIM2, SRCIN1, ABI3, RSPH9, LAMB4, CNR2, PATL2, TTC24, LIF,
GOLGA8H, SLC36A3, CYTH4, MOS, PLCD4, HLA-DQA2, SERPINI2, C8G, BEAN1, MCCC1, DMRT2, DMRT1, RHBDD1, CYP4X1, LYZ, PNLIP, DAPL1, DND1, KLHL2, ADGRF3, DISP2, MFNG, HSPB9, AGBL4, RORC,
KCNC2, TRAF3IP3, PKLR, RP1, CASS4, SEMA7A, SULT1C4, ANKRD33, FUT5, RUFY4, VTCN1, ZNF534, DEFB134, TMEM154, FGF18, FNIP2, CLPSL1, STOML3, ZNF396, GBA3, HP, FBXO39, VAX2, RBP4, CCDC154,
KCNK3, PLSCR2, TMEM184A, EBI3, VILL, RDH16, STAB1, GALNT9, SULT2B1, NLRP1, ASCL3, DES, BRDT, CORIN, LIMD1, BBS9, HLA-DQB1, SLC7A14, PRSS12, ITGAV, GJB7, IL6ST-DT, POM121C, NSF, CACNA1G,
LSMEM2, CACNG2, C1QTNF12, ORAI2, CAT, H4C1, FGD3, THEMIS2, EXO5, ZBTB14, PLA2G12A, ANKS1B, ZMAT3, ATP6V1E2, ALS2, CTNND2, ROBO2, CPNE2, GTPBP4, INTU, NPAS1, ADCK1, ELP4, CCDC33, PCBP3,
RANBP17, DMAC1, MICAL1, GAMT, ZFP69B, ENKD1, PANK1, SLC39A1, ARGLU1, WDR4, SYT10, PRMT2, YPEL3, MED23, ZKSCAN8, DOP1A, PKNOX1, SEPTIN10, SLC22A23, AP1S1, TXLNA, DYNC1I2, TRAPPC12, INO80, MOSPD3

Decreased expression (125):
- CFAP90 (cilia and flagella associated protein 90)
- LRRC56 (leucine rich repeat containing 56)
- PJA2 (praja ring finger ubiquitin ligase 2)
- MANSC4 (MANSC domain containing 4)
- PMFBP1 (polyamine modulated factor 1 binding protein 1)
- ZNF234 (zinc finger protein 234)
- PCDH9 (protocadherin 9)
- CRIP2 (cysteine rich protein 2)
- KIF25 (kinesin family member 25)
- MMP21 (matrix metallopeptidase 21)
- ITIH4 (inter-alpha-trypsin inhibitor heavy chain 4)
- NELFE (negative elongation factor complex member E)
- C5orf47 (chromosome 5 open reading frame 47)
- CHRDL1 (chordin like 1)
- IL17D (interleukin 17D)
- IL32 (interleukin 32)
- NTNG2 (netrin G2)
- NPAS2 (neuronal PAS domain protein 2)
- SHC2 (SHC adaptor protein 2)
- NHEJ1 (non-homologous end joining factor 1)
- BORCS7 (BLOC-1 related complex subunit 7)
- GNGT2 (G protein subunit gamma transducin 2)
- DPP7 (dipeptidyl peptidase 7)
- TBC1D9 (TBC1 domain family member 9)
- DDX11 (DEAD/H-box helicase 11)
- A2M (alpha-2-macroglobulin)
- DEPDC1 (DEP domain containing 1)
- ARHGAP8 (Rho GTPase activating protein 8)
- SPDYE12 (speedy/RINGO cell cycle regulator family member E12)
- FOXL2 (forkhead box L2)
- JOSD2 (Josephin domain containing 2)
- ADGRE5 (adhesion G protein-coupled receptor E5)
- HAVCR2 (hepatitis A virus cellular receptor 2)
- DHX57 (DExH-box helicase 57)
- DHX58 (DExH-box helicase 58)
- OR2A42 (olfactory receptor family 2 subfamily A member 42)
- DEGS2 (delta 4-desaturase, sphingolipid 2)
- WBP2NL (WBP2 N-terminal like)
- PDCD7 (programmed cell death 7)
- FNDC5 (fibronectin type III domain containing 5)
- RWDD2B (RWD domain containing 2B)
- SNTA1 (syntrophin alpha 1)
- PF4 (platelet factor 4)
- CABP1 (calcium binding protein 1)
- PCDHGA5 (protocadherin gamma subfamily A, 5)
- GABRQ (gamma-aminobutyric acid type A receptor subunit theta)
- C1QTNF7 (C1q and TNF related 7)
- SPTBN5 (spectrin beta, non-erythrocytic 5)
- PTPN12 (protein tyrosine phosphatase non-receptor type 12)
- SCNN1D (sodium channel epithelial 1 subunit delta)
- ACSS1 (acyl-CoA synthetase short chain family member 1)
- TDRKH (tudor and KH domain containing)
- ZFHX4 (zinc finger homeobox 4)
- CREBZF (CREB/ATF bZIP transcription factor)
- FOXP4 (forkhead box P4)
- GALNT4 (polypeptide N-acetylgalactosaminyltransferase 4)
- VPS37D (VPS37D subunit of ESCRT-I)
- PTTG1 (PTTG1 regulator of sister chromatid separation, securin)
- SGTB (small glutamine rich tetratricopeptide repeat co-chaperone beta)
- UGT3A2 (UDP glycosyltransferase family 3 member A2)
- MZT2A (mitotic spindle organizing protein 2A)
- NPTN (neuroplastin)
- KCNN3 (potassium calcium-activated channel subfamily N member 3)
- TK2 (thymidine kinase 2)
- POGK (pogo transposable element derived with KRAB domain)
- MICA (MHC class I polypeptide-related sequence A)
- ADIPOR2 (adiponectin receptor 2)
- BMPR1A (bone morphogenetic protein receptor type 1A)
- DPAGT1 (dolichyl-phosphate N-acetylglucosaminephosphotransferase 1)
- RASGEF1C (RasGEF domain family member 1C)
- RPP14 (ribonuclease P/MRP subunit p14)
- ECSCR (endothelial cell surface expressed chemotaxis and apoptosis regulator)
- ZNF610 (zinc finger protein 610)
- AP2M1 (adaptor related protein complex 2 subunit mu 1)
- NDUFS8 (NADH:ubiquinone oxidoreductase core subunit S8)
- CTXN1 (cortexin 1)
- CHMP2B (charged multivesicular body protein 2B)
- KIF2A (kinesin family member 2A)
- EVI5L (ecotropic viral integration site 5 like)
- CKMT1A (creatine kinase, mitochondrial 1A)
- CCK (cholecystokinin)
- MYT1 (myelin transcription factor 1)
- NONO (non-POU domain containing octamer binding)
- MED1 (mediator complex subunit 1)
- PIP4P2 (phosphatidylinositol-4,5-bisphosphate 4-phosphatase 2)
- RUNX1T1 (RUNX1 partner transcriptional co-repressor 1)
- LCOR (ligand dependent nuclear receptor corepressor)
- UGT3A1 (UDP glycosyltransferase family 3 member A1)
- CIAPIN1 (cytokine induced apoptosis inhibitor 1)
- POP5 (POP5 ribonuclease P/MRP subunit)
- TAF1A (TATA-box binding protein associated factor, RNA polymerase I subunit A)
- SLC16A2 (solute carrier family 16 member 2)
- ZNF169 (zinc finger protein 169)
- PNPT1 (polyribonucleotide nucleotidyltransferase 1)
- IQCB1 (IQ motif containing B1)
- MUS81 (MUS81 structure-specific endonuclease subunit)
- LOC728743 (zinc finger domain-containing protein LOC728743)
- GLT8D1 (glycosyltransferase 8 domain containing 1)
- LGR4 (leucine rich repeat containing G protein-coupled receptor 4)
- CCDC24 (coiled-coil domain containing 24)
- CACNG8 (calcium voltage-gated channel auxiliary subunit gamma 8)
- NDUFS7 (NADH:ubiquinone oxidoreductase core subunit S7)
- TMEM203 (transmembrane protein 203)
- CGREF1 (cell growth regulator with EF-hand domain 1)
- MLPH (melanophilin)
- ARF1 (ARF GTPase 1)
- TRMU (tRNA mitochondrial 2-thiouridylase)
- RHBDF2 (rhomboid 5 homolog 2)
- ACOT7 (acyl-CoA thioesterase 7)
- STAMBPL1 (STAM binding protein like 1)
- METTL22 (methyltransferase 22, Kin17 lysine)
- DIS3L2 (DIS3 like 3'-5' exoribonuclease 2)
- XRN1 (5'-3' exoribonuclease 1)
- SOCS5 (suppressor of cytokine signaling 5)
- LTBP3 (latent transforming growth factor beta binding protein 3)
- LMNB1 (lamin B1)
- NDE1 (nudE neurodevelopment protein 1)
- GOLIM4 (golgi integral membrane protein 4)
- DOCK9 (dedicator of cytokinesis 9)
- TTI1 (TELO2 interacting protein 1)
- SEC23IP (SEC23 interacting protein)
- CEACAM1 (CEA cell adhesion molecule 1)
- TCF3 (transcription factor 3)
- NGDN (neuroguidin)
- MRPL10 (mitochondrial ribosomal protein L10)
